Set: Staphylococcus aureus_mouse_lung_GDS4582_microbe:114
Species: Mus musculus
Database: Enrichr library Microbe Perturbations from GEO
Study: GDS4582
Set type: genes differentially expressed after infection
Resource: http://www.ncbi.nlm.nih.gov/geo/

Up-regulated or higher (470):
Vnn3, Ifi211, Rhou, Irak3, Nlrp12, Hs6st1, C78513, Ccrl2, Gm36723, Pilra, Pik3r5, Ctps1, Ebi3, Gch1, Olr1, Spi1, Slc2a1, Gdf15, Tmem154, Oasl1, Cish, Serpine1, Calhm6, Mefv, Has1,
Camp, Lcn2, Cxcl10, AI839979, Timd4, Il4i1b, Nfe2l2, Sowahc, Sell, LOC73899, Nfkb2, Isg15, Il1bos, Slc5a1, Ccl11, Il1r2, Ripk2, F10, Birc3, Itgam, Samsn1, Abtb2, Socs3, Mcoln2, Fosl2,
Pstpip2, Slc39a2, Pira2, Slc16a6, C2, Nfkbiz, Gk, Ikbke, Sbno2, Apobr, Etv6, Sema4a, P2ry13, Adam8, Emilin2, Mat1a, Trpm2, H2-Q10, Mmp8, Tasl, Serpinb2, Tnip1, Gramd1a, Slc39a14, Snx10,
Plscr1, Cnnm2, Treml4, Selplg, C030046G05, Rnf19b, Tasl2, Csf3r, Nipal1, C5ar1, Fcgr3, Orm1, Apol7c, Marcksl1, Ptgir, Slfn1, Cd33, 5830400J07Rik, Csf2rb2, Ccr5, Mctp2, Sele, C130050O18Rik, Aqp9, H2-Q8,
Rdh12, Has2, Ccl3, Gpr171, Il6, Rnf125, Tlr6, Nfe2, Tlr13, Lmnb1, Sla, Batf, Rab20, Tmem213, Slc7a2, Coxfa4l3, Gm5879, Map3k8, D4Ertd179e, Rel, Cpne2, BC100530, Sphk1, Plek, Fyb1,
Gfpt2, LOC100038947, Clec4d, Nrros, Rtn4rl2, Plet1, Cd86, Adm, Hsd11b2, Adamts9, Clec4e, Saa2, D18ERTD232E, Rnf122, Evi2b, Rgs16, Cd300a, Osm, Ccl7, Ngp, Nfkbia, Kdm6b, Lilrb4a, Ccl4, Sh3pxd2b,
Cd40, Hcst, Il23a, Cxcl3, Best1, Ptpn2, Gpr84, Hcar2, Fgr, Cd300ld, Rab44, Timp1, Ifi47, Sema4d, Odc1, Il18rap, Padi4, Selp, Pilrb1, Mmp12, Marchf3, Gpr65, A930026I22Rik, Ccl8, Pim1,
Syk, Tnfsf14, Neurl3, Gbp10, Ca13, Tgtp1, Myo1f, Dck, Zfand4, Tnfsf9, Ifitm6, Atp6v0a4, Dll1, Tifa, Clec4n, Rcan1, Snhg26, Stfa2l1, Ifi204, Plaur, Klra17, Casp4, Gbp6, Ccl20, Serpina3m,
Slc16a3, Pglyrp1, Egr2, Mmp9, Ereg, Rab32, Ifna9, Proz, Litaf, Apoc2, Il1rn, Zbp1, Slfn2, Tgm1, LOC432459, Apold1, Zfp36, C2cd4b, Tgif2, Birc2, Hdc, E230013L22Rik, Slfn4, Tnfaip8l1, Fcgr4,
Angptl4, Ch25h, Chlsn, Dennd4a, Malt1, Gbp3, Mrgpra2a, Tlr2, Orai2, Ccl17, Kcne4, P2ry2, Cass4, Nts, Scrg1, Tnfrsf11b, Alox5, Noxo1, Cd83, Tnfaip2, Urah, Ctse, Cd69, Ncf4, Ceacam10,
Serpina3c, Tnc, Retnla, Ifi205, Fgg, AI607873, Wfdc21, Procr, Itprip, Nfkbie, Cxcr2, Ddx60, Spry4, Glipr2, Nfil3, Arg2, Adamts4, Sema4c, Fgf23, Slc10a6, Nppb, Tnfrsf1b, Slc2a6, AB124611, Nfam1,
Stx11, Mmp13, Ccl12, Wfdc17, F5, Mob3c, Rrad, Ccl22, Sod2, D730005E14Rik, DXErtd242e, Ncf2, Steap4, Ptx3, Chil4, Mt2, Myd88, Il1a, Csf1, Irf1, Arhgap8, Ifitm5, Themis2, Serpina3g, 5230400M03Rik,
Fas, Cd80, Acod1, Cxcl9, Saa3, Igsf6, Ralgds, Lif, Mt1, Ccdc88b, Nkg7, Rnd1, Alox5ap, Serpina3n, Smox, Pstpip1, Rgs4, Gm13889, Gzmb, Ada, Slc11a1, 2010109K09Rik, Gzma, Csf3, Ccr1,
Milr1, Apol11b, Anxa1, Ccl5, Ly6i, Slfn3, Zc3h12a, Ncf1, Gadd45g, Tnfrsf9, Bdkrb1, Nppa, Hcls1, Rasd1, Tnfaip6, Ptger4, Steap1, Cxcl2, Rgs1, AI447881, 9530053H05Rik, Hk3, Tmem252, Sting1, Gpr35,
Rnf149, Iigp1, Lrg1, Trem3, Slc2a3, Slc26a4, Hpx, Pira1, Akap12, Cd300lf, Mxd1, Il12b, Fpr1, G530011O06Rik, Trim30b, S100a9, Slpi, Cd177, Gem, Gbp2, Tslp, Ackr1, Il1b, Lst1, Klra3,
Nlrp3, Inhba, Ripor2, Batf2, 1600010M07Rik, Bcl6b, IL1F9, Saa1, Slc6a20a, Snord89, Irgm1, Clec5a, Csf2rb, Olfm4, 9030607L20Rik, Il17ra, Trib1, Fpr2, Stat4, Klrg1, Il2rb, Elovl6, Tnf, Upp1,
Dusp5, Bcl3, Fgl2, Thbs1, Relb, Ppp1r3b, AU014973, Oas3, Mir155, Igtp, Mir142, Junb, Atp1a3, Cd300lb, Acp5, Nuak2, GM20265, Cd14, Pirb, Ccl2, Mbd1, Trem1, Cxcl1, Pram1, S100a8,
Mab21l3, C230007H23Rik, Il5, Cxcl5, Slc15a3, Dgat1, Nfkbid, Asprv1, Cd274, Siglece, Dusp2, Pfkfb3, Gm11827, Csrnp1, Vcam1, Asb4, Ccl19, Clec7a, Klra8, Ptges, Kcne3, Ppp1r3d, Egr3, Tfpi2, Pygl,
Hamp, St3gal1, Hk2, Tnfaip3, Ikzf4, Stat5a, Cxcl13, Gda, Mybpc3, Csf2, Mirt1, Sema7a, Treml6, Il17a, Ccl9, Fga, 6030422H21Rik, Sh2b2, Ankrd1, Pla2g7, Arid5a

Down-regulated or lower (129):
1810019D21Rik 2310067E19Rik 2310068C19Rik Reno1 2900072G11Rik 2900093K20Rik 4833414E09Rik 4833423F13Rik 4930588G05Rik 6030442H21Rik 6720403M19RIK 9230108I15Rik 9430047G12Rik 9430051O21Rik 9530010C24Rik 9630010G10Rik A130088B03Rik A930026B05Rik AA407881 AA409368 Acta1 Actn3 Agfg2 AI464131 Amz1
Ankrd23 Ankrd63 Asb5 Atp2a1 Bex2 Bnc1 C030044O21Rik C230037E05RIK C79946 C80889 C85445 Ca3 Casq1 Ccdc25 Chac1 Cmya5 Crnde Cthrc1 D130051D11Rik D430019H16Rik Dbp Etv5 Exph5 Fbxo5 Fgf18
Fgf7 Fhl1 Fzd2 Gm14434 Gm15666 Gm19439 Gm19816 Gm19990 GM3426 GM3626 Pdcd5-ps Gpsm2 H19 H2ac25 Hhip H3c14 Hsph1 Irs1 Irx5 Kctd12b Kctd14 Klhl41 Krt13 Krt15 Krt4
Krt5 Krtdap Lce3f Lgals7 LOC552901 LOC552908 Meox2 Mmp11 Mt4 Mybpc1 Mybpc2 Myh1 Myh2 Myh7 Myh8 Myl1 Mylpf Myl2 Myot Neb Nectin4 Nr1d1 Nrap Osgin1 Per3
Plekhd1 Prr18 Psapl1 Pvalb Rab38 Rgs11 Rnf186 Rpl3l Ryr1 Sertad4 Sh3rf2 Smtnl1 Sox11 Sptssb Tex15 Tmod4 Tnnc2 Tnni2 Tnnt1 Tnnt3 Tpm2 Vgll3 Xlr3b Zfp229 Zfp322a
Zfp395 Zfp40 Zfp760 Zfp85
